Gene list: CB-00-BH77_0.1uM
Species: Homo sapiens
Database: Harmonizome dataset NIBR DRUG-seq U2OS MoA Box Gene Expression Profiles
Description: Dose=0.1uM, 9-benzyl-8-oxo-2-pyridin-3-yl-7H-purine-6-carboxamide (Novartis, 16667923)
Link: https://pubchem.ncbi.nlm.nih.gov/compound/16667923
Set type: drug perturbation
Association: gene-drug perturbation associations by differential expression of gene following drug perturbation
Measurement: gene expression by RNA-seq

Increased expression (1):
RPS14

Decreased expression (1):
RPL11
